CRCGN012_HEPG2_24H:M08
Homo sapiens, Harmonizome dataset Carcinogenome Chemical Perturbation Carcinogenicity Signatures

chloroform 19.9 um perturbation at 24 h in HEPG2 (Carcinogenome)

Set type: small molecule perturbation
Association: gene-small molecule perturbation associations by differential expression of gene following small molecule perturbation
Measurement: gene expression by L1000 assay

Increased expression (20):
NUDT9, CHN1, STK10, NOTCH1, PNKP, MYLK, INPP4B, MCOLN1, ADGRE5, ABCC5, PEX11A, FCHO1, CYCS, ABHD4, CEBPD, DYRK3, HEBP1, VPS28, IKZF1, ANO1

Decreased expression (22):
- TLCD3A (TLC domain containing 3A)
- PCCB (propionyl-CoA carboxylase subunit beta)
- CDC20 (cell division cycle 20)
- SLC7A5 (solute carrier family 7 member 5)
- GOLT1B (golgi transport 1B)
- TRIB3 (tribbles pseudokinase 3)
- LDHD (lactate dehydrogenase D)
- YME1L1 (YME1 like 1 ATPase)
- VDAC1 (voltage dependent anion channel 1)
- FGFR4 (fibroblast growth factor receptor 4)
- OXA1L (OXA1L mitochondrial inner membrane insertase)
- RFC2 (replication factor C subunit 2)
- ATP6V1D (ATPase H+ transporting V1 subunit D)
- USP6NL (USP6 N-terminal like)
- NGRN (neugrin, neurite outgrowth associated)
- MYC (MYC proto-oncogene, bHLH transcription factor)
- PSMB10 (proteasome 20S subunit beta 10)
- RNF167 (ring finger protein 167)
- MCUB (mitochondrial calcium uniporter dominant negative subunit beta)
- CD58 (CD58 molecule)
- PKIG (cAMP-dependent protein kinase inhibitor gamma)
- KIAA1614 (KIAA1614)
